# CPC006 VCAP 24H-abt-751-10.0

Organism: Homo sapiens
Source: Enrichr library LINCS L1000 Chem Pert
Set type: genes differentially expressed after treatment with a drug or compound
Resource: https://clue.io/

Up-regulated or higher (68):
- ACTB (actin beta)
- ACTL8 (actin like 8)
- AK2 (adenylate kinase 2)
- ANKRD27 (ankyrin repeat domain 27)
- APAF1 (apoptotic peptidase activating factor 1)
- APEH (acylaminoacyl-peptide hydrolase)
- ARHGDIB (Rho GDP dissociation inhibitor beta)
- ASB1 (ankyrin repeat and SOCS box containing 1)
- ATP5MJ (ATP synthase membrane subunit j)
- BET1 (Bet1 golgi vesicular membrane trafficking protein)
- BLOC1S1 (biogenesis of lysosomal organelles complex 1 subunit 1)
- BOP1 (BOP1 ribosomal biogenesis factor)
- BTN3A1 (butyrophilin subfamily 3 member A1)
- C2CD2 (C2 calcium dependent domain containing 2)
- CCL5 (C-C motif chemokine ligand 5)
- CD4 (CD4 molecule)
- CD47 (CD47 molecule)
- CD84 (CD84 molecule)
- CD86 (CD86 molecule)
- CDKL5 (cyclin dependent kinase like 5)
- CENPA (centromere protein A)
- CEP104 (centrosomal protein 104)
- CFTR (CF transmembrane conductance regulator)
- CHIC2 (cysteine rich hydrophobic domain 2)
- CIC (capicua transcriptional repressor)
- CLDN9 (claudin 9)
- COL4A6 (collagen type IV alpha 6 chain)
- COL5A1 (collagen type V alpha 1 chain)
- DAXX (death domain associated protein)
- DIAPH1 (diaphanous related formin 1)
- DNAJB5 (DnaJ heat shock protein family (Hsp40) member B5)
- EFCAB11 (EF-hand calcium binding domain 11)
- EGFR (epidermal growth factor receptor)
- EIF1AX (eukaryotic translation initiation factor 1A X-linked)
- ELF5 (E74 like ETS transcription factor 5)
- ELMO1 (engulfment and cell motility 1)
- EPAS1 (endothelial PAS domain protein 1)
- FERMT2 (FERM domain containing kindlin 2)
- FGF18 (fibroblast growth factor 18)
- FMO5 (flavin containing dimethylaniline monoxygenase 5)
- GOSR1 (golgi SNAP receptor complex member 1)
- GPER1 (G protein-coupled estrogen receptor 1)
- GPR25 (G protein-coupled receptor 25)
- GRK3 (G protein-coupled receptor kinase 3)
- GTF2A1 (general transcription factor IIA subunit 1)
- GUCA2B (guanylate cyclase activator 2B)
- H2BC5 (H2B clustered histone 5)
- HESX1 (HESX homeobox 1)
- HNRNPC (heterogeneous nuclear ribonucleoprotein C)
- HOMER2 (homer scaffold protein 2)
- HROB (homologous recombination factor with OB-fold)
- HSPH1 (heat shock protein family H (Hsp110) member 1)
- INVS (inversin)
- ITGB5 (integrin subunit beta 5)
- LAGE3 (L antigen family member 3)
- LYRM1 (LYR motif containing 1)
- MELK (maternal embryonic leucine zipper kinase)
- OXCT1 (3-oxoacid CoA-transferase 1)
- PHGDH (phosphoglycerate dehydrogenase)
- PSME2 (proteasome activator subunit 2)
- RPN1 (ribophorin I)
- SPR (sepiapterin reductase)
- STAT5B (signal transducer and activator of transcription 5B)
- TIMM17B (translocase of inner mitochondrial membrane 17B)
- ZC2HC1C (zinc finger C2HC-type containing 1C)
- ZNF821 (zinc finger protein 821)
- ZNF83 (zinc finger protein 83)
- ZNF862 (zinc finger protein 862)

Down-regulated or lower (19):
ACOX1 AFF1 APBA1 APOE BMP2 C1orf35 CDT1 CPNE6 CYLC1 CYP51A1 EPOR GABRQ HTR5A KLHL20 KLK13 P2RY14 PTPRC SLC14A2 TAF1D
